Gene list: Belumosudil (mesylate)_NCI-H661
Species: Homo sapiens
Database: Harmonizome dataset Tahoe Therapeutics Tahoe 100M Perturbation Atlas
Description: Belumosudil (mesylate) perturbation in NCI-H661 cell line (Tahoe Therapeutics)
Set type: drug perturbation
Association: gene-drug perturbation associations by differential expression of gene following drug perturbation
Measurement: gene expression by RNA-seq

Increased expression (100):
TSC22D2, ZNF292, ZEB2, PUM1, PEG10, HDAC9, FNDC3B, SLIT2, FOXP2, EIF4G2, VAPA, SYT1, SAMD4A, ANKRD33B, SYNCRIP, ENAH, FAF1, RIGI, EEF2, NDUFV2, MEF2C, TMEM64, DSCAM, CDK6, NTM,
LRRFIP2, ANXA1, RPL4, EWSR1, RBM20, LOC102724023, FUBP1, XPO1, BRD2, ICE1, OLA1, DHX9, MTF2, BMPR1A, BCLAF1, MDN1, NELL2, CCN2, KCNQ5, MBOAT2, ZFR, CLASP1, BAZ1B, PUM2, OSBPL10,
GLS2, IGF2BP3, DIDO1, FOXG1, BAZ2A, NUP153, EEF1A1, IFIH1, FGFR1OP2, DDAH1, WDR43, RLF, PPP4R1, ATF6, PRTG, ARHGEF12, ECT2, CTPS1, RIMKLB, H1-4, POGZ, ARIH1, ELF2, PPFIBP1, RPL21,
NPM1, USP53, TAS2R14, RHEB, TM7SF3, RFX7, DGKH, KIF1B, EIF3A, PHF21A, PTPN14, AFG3L2, DYNC2H1, ZNF516, TPM3, RPL3, ADCY9, ARB2A, HNRNPA1, MEMO1, PCDH18, DNAJB6, GPC4, NCKAP1, PAPOLA

Decreased expression (100):
- VIM (vimentin)
- GAPDH (glyceraldehyde-3-phosphate dehydrogenase)
- PTMA (prothymosin alpha)
- TMSB10 (thymosin beta 10)
- HSPA5 (heat shock protein family A (Hsp70) member 5)
- ERBB4 (erb-b2 receptor tyrosine kinase 4)
- PCDH9 (protocadherin 9)
- ROBO1 (roundabout guidance receptor 1)
- CDH6 (cadherin 6)
- PCLO (piccolo presynaptic cytomatrix protein)
- CTNNA3 (catenin alpha 3)
- RPL35A (ribosomal protein L35a)
- COL3A1 (collagen type III alpha 1 chain)
- ACTG1 (actin gamma 1)
- HSP90B1 (heat shock protein 90 beta family member 1)
- RPL31 (ribosomal protein L31)
- PABPC1 (poly(A) binding protein cytoplasmic 1)
- CADM2 (cell adhesion molecule 2)
- TPT1 (tumor protein, translationally-controlled 1)
- RAD51B (RAD51 paralog B)
- FTL (ferritin light chain)
- EMP1 (epithelial membrane protein 1)
- GNAS (GNAS complex locus)
- MDK (midkine)
- AKAP12 (A-kinase anchoring protein 12)
- LDHA (lactate dehydrogenase A)
- RPS6 (ribosomal protein S6)
- HSPB1 (heat shock protein family B (small) member 1)
- S100A10 (S100 calcium binding protein A10)
- FN1 (fibronectin 1)
- B2M (beta-2-microglobulin)
- AHNAK (AHNAK nucleoprotein)
- EIF1 (eukaryotic translation initiation factor 1)
- ARL6IP1 (ARL6 interacting reticulophagy regulator 1)
- RPL34 (ribosomal protein L34)
- SOX5 (SRY-box transcription factor 5)
- RPL19 (ribosomal protein L19)
- RPLP0 (ribosomal protein lateral stalk subunit P0)
- RPS21 (ribosomal protein S21)
- PRRC2C (proline rich coiled-coil 2C)
- RPL23 (ribosomal protein L23)
- HMGB1 (high mobility group box 1)
- ERO1A (endoplasmic reticulum oxidoreductase 1 alpha)
- CBX3 (chromobox 3)
- RPS8 (ribosomal protein S8)
- LHFPL6 (LHFPL tetraspan subfamily member 6)
- ADGRV1 (adhesion G protein-coupled receptor V1)
- CTNNA2 (catenin alpha 2)
- SSR3 (signal sequence receptor subunit 3)
- ROBO2 (roundabout guidance receptor 2)
- TENM3 (teneurin transmembrane protein 3)
- TNRC6B (trinucleotide repeat containing adaptor 6B)
- CDH10 (cadherin 10)
- NAP1L1 (nucleosome assembly protein 1 like 1)
- LRRC4C (leucine rich repeat containing 4C)
- RPL37A (ribosomal protein L37a)
- SPAG9 (sperm associated antigen 9)
- PSMA7 (proteasome 20S subunit alpha 7)
- HMGA1 (high mobility group AT-hook 1)
- TANC2 (tetratricopeptide repeat, ankyrin repeat and coiled-coil containing 2)
- NDRG1 (N-myc downstream regulated 1)
- BACH2 (BACH transcriptional regulator 2)
- PGK1 (phosphoglycerate kinase 1)
- NAMPT (nicotinamide phosphoribosyltransferase)
- RSF1 (remodeling and spacing factor 1)
- RABGEF1 (RAB guanine nucleotide exchange factor 1)
- AKAP9 (A-kinase anchoring protein 9)
- RPS19 (ribosomal protein S19)
- RPS25 (ribosomal protein S25)
- FBXO11 (F-box protein 11)
- PPDPF (pancreatic progenitor cell differentiation and proliferation factor)
- TRIM2 (tripartite motif containing 2)
- CSDE1 (cold shock domain containing E1)
- IMMP2L (inner mitochondrial membrane peptidase subunit 2)
- RTN4 (reticulon 4)
- YWHAB (tyrosine 3-monooxygenase/tryptophan 5-monooxygenase activation protein beta)
- RPL28 (ribosomal protein L28)
- PKM (pyruvate kinase M1/2)
- TRPS1 (transcriptional repressor GATA binding 1)
- TAX1BP1 (Tax1 binding protein 1)
- RPL11 (ribosomal protein L11)
- CANX (calnexin)
- ZFPM2 (zinc finger protein, FOG family member 2)
- SGO2 (shugoshin 2)
- TPM4 (tropomyosin 4)
- HNRNPU (heterogeneous nuclear ribonucleoprotein U)
- SEMA3A (semaphorin 3A)
- FRY (FRY microtubule binding protein)
- MT2A (metallothionein 2A)
- KPNB1 (karyopherin subunit beta 1)
- ZMYND8 (zinc finger MYND-type containing 8)
- HMGA2 (high mobility group AT-hook 2)
- FMNL2 (formin like 2)
- RPS24 (ribosomal protein S24)
- MRPS30 (mitochondrial ribosomal protein S30)
- RPL27A (ribosomal protein L27a)
- TTC3 (tetratricopeptide repeat domain 3)
- LSM14A (LSM14A mRNA processing body assembly factor)
- RPS16 (ribosomal protein S16)
- NUCKS1 (nuclear casein kinase and cyclin dependent kinase substrate 1)
